# CKMT1B

Organism: Homo sapiens
Source: Harmonizome dataset LINCS L1000 CMAP CRISPR Knockout Consensus Signatures
Set type: gene perturbation
Association: gene-gene associations by differential expression of gene A following perturbation of gene B
Measurement: gene expression by L1000 assay

creatine kinase, mitochondrial 1B (NCBI Entrez Gene Database, 1159)

Increased expression (250):
DNAJA3, SLC38A1, CA2, EEF1A2, MBOAT7, PLK1, NPTX2, TFF1, LY6E, L1CAM, MYBL1, TMEM158, TXLNA, TOB1, MGLL, GAL, MAP7, VAMP1, EIF5A, XIC, BLNK, TFAP2C, CXCL12, VPREB3, SCGB1D2,
TWF2, IKBKE, HOXC6, TFRC, BAX, RABEP2, TFPI2, AMIGO2, PFKM, GOLGA8A, LMNB2, PAX5, FSD1, FIS1, MGAT4B, TSPYL5, NXN, CGA, TAP1, TSEN34, DDX21, MX1, PF4, RET, PACSIN3,
BHLHE41, POU2AF1, MMP9, SEZ6L2, GAS1, RAB29, CD40, STAT1, SORBS3, CD79A, OLFM1, ISG15, XYLT1, MYBL2, CA12, OBSL1, PRODH, SKIC2, MKNK2, GNPTAB, CRYM, ESR1, PSCA, CTBP2, POLG2,
SOX11, HERPUD1, GAS6, PLPP2, SPINT1, CXCL9, DUOX2, EHD3, RBM38, HIRA, LONP1, RUNX3, PROM1, TRIM14, PXDN, GREM1, NPAS2, ADAT1, PTP4A2, QPCT, EHHADH, AURKB, SCARB1, SGK1, ARNT2,
COL10A1, FARP1, SCGB2A2, RGS13, ADGRE5, CYB5R2, PTPN3, CYBA, FBXO11, FOXM1, INSR, CORO2A, P3H2, MICAL2, CDC34, CLTB, MCUB, SCGB2A1, TMT1A, PABPC4, HSPB3, SH2B2, FTH1, ARHGEF4, SPHK1,
ISYNA1, IRX5, MB, LDOC1, THBS2, HLA-C, CCND3, CIAO3, GALNT3, ADO, MAPKAPK2, POU5F1B, TNIP1, WDR13, MMP3, UBE2L6, SPINK1, CBX6, TWF1, FHOD3, CD79B, FADS3, RUVBL1, SLC24A3, C1orf216,
HSPA5, GTSE1, HMCES, STEAP3, RAB21, P2RX5, DTX4, MMP15, HSD17B2, HELLS, RAP1GAP2, ADCY1, ECPAS, GPC1, TRIM22, C3, LSM5, WEE1, DPYSL3, HYI, KCNJ16, ALDOA, H1-0, GABBR2, PDE10A,
METRN, SEMA5A, ADCY9, CYP1B1, EIF3B, TOR3A, RASA4, ARMCX2, PPP2R3B, CIRBP, SCAND1, PLXND1, CST6, SLC4A3, PAQR4, MS4A1, PELI1, DCSTAMP, HSPA1A, PDZK1IP1, POLR2I, LOC283683, PRR7, KCNK3, DGKZ,
FOXE1, CRLF1, NANS, TIMP1, CHAC1, PYCARD, NOL3, PLXNB1, TENT4A, TGFBI, HLA-G, SYN1, AP1M2, ORC1, NNMT, WWC1, EEIG1, XRCC3, ZBTB18, MFAP5, PDIA3, PRPF31, ADGRL1, TG, PLXNB2,
USP22, SCNN1B, UBE2S, NRGN, SLC17A9, SPON2, MSLN, SUSD4, SLC38A2, GREB1, PRKCSH, MVP, PHF20, KPNA6, SMC1A, CBFA2T3, LGALS4, CCDC28B, HOXD1, POLD1, KCNQ2, SLC17A7, SHC1, ITGB3, BPIFA1

Decreased expression (249):
RNF167, RNASE1, RPS4Y1, LTF, CD69, MAGEA3, LRRC17, S100A2, MS4A4A, COCH, S100A9, TUBB2A, LCP2, CD93, PSMD10, GIMAP6, S100P, GPR65, MGP, RALB, ALOX5AP, GIMAP4, CSTA, TACSTD2, SFN,
NEBL, FRMD4B, STAB1, IQGAP2, C1QA, EFNB2, AP1S2, NRN1, ALDH1A2, NEDD9, COL4A5, ALDH3A2, EIF1AY, SERPINA1, ID3, MSX1, S100A7, AOC1, TSPAN7, MS4A6A, FRZB, VSIG4, CCL20, RCAN1, PIR,
LPAR6, KRT6A, GPM6A, CRYL1, AKR1B10, RHOB, TYMS, RELB, SERPINB2, CFI, S100B, GSTA4, SLA, RPS5, HPGD, BDH2, GATM, CLEC2B, GGH, F2RL1, MAL, RDX, TM4SF1, PELI2, ADH5,
FCER1G, COL5A2, KIFAP3, FGF13, ALDH1A1, REEP5, RCBTB2, ITM2A, TMEM14A, AQP3, ID4, SERPINB8, CEACAM6, CLDND1, GJA1, NREP, FCGR2A, COLEC12, ATF3, C1QB, PI3, TGFBR3, CD99, SERPINB6, AIF1,
ITGAM, F2R, TMEM47, GPM6B, CNTN1, DKK1, TUBB2B, COMMD3, ALDH3A1, EDN1, ARHGEF12, SAR1B, SPARCL1, CADM1, TIMP3, PCOLCE2, SELENOP, KYNU, DRC9, SLC16A1, CCL4, BCHE, CNN3, TLR4, SPRR1B,
CD14, HOPX, EFEMP1, ACTA2, COMMD10, BAG2, KDM5D, MAGEA12, SELE, PRDX4, TMEM230, MSR1, SNHG32, CHN2, KCNJ8, CCN2, C5AR1, SGCB, DAD1, S100A14, JPT2, CST7, SDHAF3, MARCHF7, WWTR1,
PJA2, SLC16A4, ACP6, LAMC2, HBEGF, VWF, CPVL, ANG, KRT5, APOLD1, SLCO2B1, RIT1, C3AR1, NAV3, LTBP1, GUCY1B1, PLAT, CDKN3, LY86, TMEM176B, ARL4A, SMAD6, SSR1, CYTL1, CCR1,
PIEZO2, ACKR3, CCNB1IP1, UCHL1, GOLT1B, ARHGDIB, MFNG, CAVIN2, HCLS1, ICAM2, GCH1, ANXA1, F8, FOLR2, TEK, MRPL48, PTPN7, EVI2A, PLS1, SORBS1, GASK1B, CCL13, H2AC6, LZTS3, LPAR1,
AKR1C2, ENPP4, SNX11, RHOBTB1, ALOX5, NCF2, PMP22, TAF9B, ZEB2, ME2, CDH5, ANKRD17, ZNF410, TMEM176A, EXOC5, RARRES1, TMEM106B, SPART, BIN2, CRIPT, SYT11, CAPRIN1, GZMA, FAR2, SPOP,
FAM107A, PDGFD, RBM7, TCIM, TMEM135, PAAF1, ENC1, HDDC2, SKP1, SPARC, EMP1, CRY1, PRAME, MAFB, GCLC, AGA, DPYD, CHSY1, TCEAL1, RGS2, CPD, ADPRM, CD163, PPT1

Link: https://ncbi.nlm.nih.gov/gene/1159
